# NGB-2904

Organism: Homo sapiens
Source: Enrichr library LINCS L1000 Chem Pert Consensus Sigs
Set type: genes differentially expressed after treatment with a drug or compound
Resource: https://maayanlab.cloud/sigcom-lincs/#/Download

Up-regulated or higher (243):
ABCC4, ABHD17A, ACP6, ACYP1, ADGRA3, AGRN, AKR1C1, ANKRD10, APOBEC3B, ARG1, ASS1, ATP5MC1, ATP6V1D, BBOX1, BCAM, BCAT2, BIRC3, BPGM, BTK, CA12, CA4, CALML3, CALML5, CAMKK2, CASP1,
CCDC86, CCL20, CCN3, CCNB1, CCNL2, CD79B, CDC45, CDSN, CHMP4A, CHST1, CHST2, CKB, CKS2, CLU, COCH, COL4A2, COL4A5, COL4A6, COL7A1, CP, CREB1, CRYAB, CRYBG3, CSRP1, CXADR,
CXCL13, CXCL5, CYB5A, DCUN1D4, DEFB1, DHCR7, DHRS11, DHRS2, DMD, DNAJB1, DSC1, DTX4, DYNC1LI2, EFNB2, EIF1AX, EPHB6, FABP7, FADS2, FBN2, FBXL12, FDFT1, FDPS, FGB, FZD5, GAS6,
GGA1, GINS2, GLA, GNAI1, GOLGA8A, GOLT1B, GPER1, GPM6B, GPR37, GPR88, GPRC5B, GRB7, GSTZ1, GUCY1A1, GUCY1B1, HDDC2, HILPDA, HMGCS1, HPGD, HSD17B7, HSD3B2, HSPB6, IARS2, ID4, IDI1,
IFITM1, IGF2BP3, IL32, IL6R, IL7R, INHBB, KCNE4, KCNK3, KLHL9, KLK5, KLK6, KLK7, KMT5B, KRT1, KRT14, KRT20, KRT23, KRT8, KRT81, LCE2B, LEPROT, LGR4, LITAF, LPCAT1, LRIG1,
LSS, LUC7L3, MAD2L1, MAPK8IP3, MARCKS, MARCKSL1, MBP, MCOLN1, MICAL3, MICALL1, MIPEP, MMP10, MMP13, MPHOSPH6, MRPS12, MYL5, NDUFB7, NEFM, NOTCH2NLA, NPY, NRCAM, NUSAP1, OFD1, OSTM1, PCGF3,
PCP4, PDCD6, PDE4DIP, PDHX, PDZK1IP1, PEG10, PFKL, PGAM1, PIEZO2, PIN1, PIP, PLCXD1, PLEKHJ1, PLOD2, PLP1, PLXNA1, PNN, POLR2H, PSMB3, PSMB8, PTGER3, PTHLH, PTP4A3, PTRH2, QPCT,
RAB9A, RAD51AP1, RARRES2, RBM47, RECQL, RELB, RFC4, RPA3, RTL8C, RTN2, RXRA, SCAND1, SCGB1D2, SCGB2A2, SCYL3, SDHAF3, SELENOP, SEMA3C, SEMA6A, SGCE, SIRT3, SLC19A3, SLC1A3, SLC25A1, SLC25A13,
SLC25A37, SLC26A2, SLC26A3, SLC27A2, SLC6A8, SNRNP70, SPON1, STAB1, STUB1, TARDBP, TCL1A, TFF3, TFRC, TGFBR2, TIMM13, TIMM9, TIPRL, TLE1, TM7SF2, TNC, TNFAIP2, TNPO2, TNS3, TP63, TRIM9,
TRIO, TRPS1, TYRP1, UCHL1, UQCRFS1, VCAM1, VEGFA, VPS72, WT1, ZBED1, ZBED5, ZIC1, ZNF148, ZNF226, ZNF266, ZNF432, ZNF586, ZNF91

Down-regulated or lower (248):
CEACAM6, RHOB, P2RX5, HIPK1, MALL, EPHA2, PMP22, MYBL1, CFD, CCN2, BAG3, S100P, CLIC3, S100A8, TUBB6, ANG, ACTA2, ZFP36, TBC1D31, STXBP2, SERPINA3, AQP3, CFI, COLEC12, SYT1,
MAGEB2, ZCCHC14, CEACAM5, TMEM176B, CDS1, PTGIS, SRPX, LMO2, STOM, RPS6KA2, DDX21, MYL6B, DPYSL3, ARIH1, DKK2, FABP4, MT1G, ECM1, RGS1, BMP6, OLFM4, DHRS3, AXL, GDF15, CDCA4,
ITGA5, SCAF8, TSPAN8, SH3BGRL3, DCN, TPPP3, NR2F2, AP2B1, PAPSS1, PLA2G10, CSPG5, PPP1R3C, GLIPR1, GNPTAB, FBXO21, CD302, ITGBL1, RCAN2, GPRC5A, SERPINB1, RAP1GAP2, PTCH1, DUOX2, MYO6, ID1,
RGS4, TCIM, SRGN, FAM171A1, GNAS, ABCA8, TSPAN7, TM4SF1, FBP1, RPS4Y1, LTA4H, PDE4B, ALCAM, CD55, ELK3, WIF1, FUCA1, OLFML3, CHST15, APLP2, CDC20, GEM, MAB21L2, TACC2, FAM120A,
TIMP3, HSD17B6, COQ8A, LTBP2, RGCC, MTUS1, CPE, SUSD4, PHLDA1, PAK1, ALDH1A1, MSX1, FSD1, ZFPM2, PGC, MSLN, GRK5, HSPA5, SMAGP, SCPEP1, EZR, MT1E, MUC5AC, SERPINE2, RCOR1,
PLBD1, EFNA1, DNMBP, GIMAP6, MN1, ITM2A, COL10A1, TMX4, AKAP12, AGTPBP1, ADH1B, PWP1, PITX1, SEC31A, SERTAD2, A2M, CD69, XPNPEP1, STK39, MAOA, STAU1, ODC1, ARID1A, SMURF2, CHPT1,
JPT1, FABP5, NRP1, MT1H, PDGFRA, GPD1L, NT5E, CRELD2, CYP2E1, PLAC8, ANXA1, AEBP1, LYZ, RNFT2, CRABP2, DAP, NANS, ID3, SERPINB9, VWF, PRKACB, TGFA, RGS10, NMU, FOSB,
NKX2-1, GALC, PLCB1, DMBT1, MUC4, FXYD5, DLC1, GLUL, CNOT4, CKAP4, BGN, NDNF, RHOBTB3, KLF2, BZW2, ADCY9, CPT1A, ELANE, VAT1, FBLN5, TM6SF1, RNASE6, ZFHX3, HS3ST1, SH2B3,
F3, SFTPD, NOTCH2, PDZD8, SORBS2, MLF1, ARG2, COL6A3, FZD6, HMGA1, MT2A, NFATC3, CSTA, ZEB1, PLIN2, PABPC4, MT1HL1, UNC13B, CDKN1A, ERLIN1, HMOX1, BMP4, SCGB1A1, PER2, FN1,
ADGRF5, ARID4B, LTF, TIMP1, STAM, CIB1, CD93, MGP, PTPRN2, OSR2, MYH11, ENG, SLC39A8, CACNA2D2, NGRN, CEP57, CALR, GIMAP4, RUFY3, HBB, SPARC, TACSTD2, PRSS8
